Gene list: CPC014 HCC515 6H-ei-263-10.0
Species: Homo sapiens
Database: Enrichr library LINCS L1000 Chem Pert
Set type: genes differentially expressed after treatment with a drug or compound
Resource: https://clue.io/

Up-regulated or higher (101):
AASS, ACO2, ACTL8, ADAMTS7, ADRA2A, AMDHD2, ANKRD10, ANXA11, AQP1, ARHGAP28, ARHGAP35, ARID5B, ARL6IP1, ART1, ATAD3A, ATP10D, ATP2B2, ATP6V0C, ATP6V0E2, BAG4, BAP1, BATF, BCLAF1, C11orf71, CA14,
CACNG4, CADM4, CALU, CCDC59, CCND2, CCR9, CDC20, CENPF, CHD8, CNOT4, COPZ2, CREB1, CTRL, CYP3A7, DCUN1D4, DDX17, DDX3X, DSG2, DSTN, EGFR, EHD2, ELAC2, EPB41L2, FGF5, FGF6,
FGFBP1, FLAD1, FOXE1, FRY, G3BP1, GABRB3, GALNS, GALNT11, GARRE1, GCFC2, GGA2, GPC1, GPR107, H2BC4, HFE, HNF4G, HOPX, IFNA2, ITM2B, KIF20A, KLHDC8A, LAP3, LINC00597, NPHP4, PGM5,
PHKB, POLR1C, PRCP, PRKAR1A, PRKAR1B, PSMA7, PTPRF, PWP1, RAD50, REG1CP, RNF167, SH3BP5, SLC35A1, SMYD3, SORBS3, SPR, SYK, TAF1A, TMCO1, TMEM267, UBQLN2, UTP14A, VAPB, XPNPEP1, ZBTB35,
ZNF232

Down-regulated or lower (123):
ABHD6, ACADL, ACTL7A, ADAR, ADCY9, AGPAT2, AHNAK, AJAP1, AKAP13, AKR1C1, ALOX5AP, AMOT, ANK2, ANKRD12, ANXA2P2, AP3S2, APMAP, APOA1, APPBP2, ARFGEF1, ARHGAP25, ARHGEF18, ASMT, ASS1, ATP2A3,
ATP5MG, ATP6V1G1, BABAM2, BAX, BBIP1, BBLN, BCKDHB, BIRC2, BNC2, C10orf95, CASKIN2, CASP10, CD55, CDC14B, CDT1, CENPN, CHEK2, CHST5, CLCN4, COPB2, COPS7B, COPS8, COX7A2, COX7B, CRISP3,
CRK, CRTC3, CRY2, CTNNA1, CTSE, CUL9, CYP2R1, DBI, DDX4, DICER1, DIMT1, DKK3, DNAJC6, DPF2, DSP, DVL1, EFNB1, ELP5, ENPP1, EPAS1, ERAL1, ERG28, EZR, FAM135A, FAM174B,
FBXO9, FKBP1A, FPGS, FZR1, GABRP, GFRA3, GFUS, GID8, GRID2, HEG1, HLA-DRA, HLTF, HNRNPDL, HSPH1, IDUA, IGHM, IL27RA, INAVA, IQGAP1, ISYNA1, KDR, KRT31, MAPKAPK5-AS1, MELK, NALF2,
NRG1, OSER1, PPP2R5D, PRPF18, PTPRC, RETREG2, RPL39L, SBSPON, SKIC2, TIMCC, TIMM22, TLR4, TMED5, TMEM230, TRAPPC6A, TRIM2, XK, ZNF274, ZNF783, ZNF79, ZNHIT2, ZNHIT3, ZNHIT6
